Organism: Homo sapiens
Source: CM4AI KOLF21J CRISPRi Gene Perturbation Atlas, Harmonizome

Up-regulated genes (211):
ABCA13, ACAD10, ADH6, AKR7L, ALG10B, AMER3, ANP32E, AP2M1, AQP1, ARID2, ARMH2, ASB16, ASPA, ATOH7, C11orf71, C1orf105, C1QTNF8, C8orf33, C8orf74, CACNG7, CAMK2B, CAPN9, CBFA2T3, CBY2, CCDC18,
CD48, CDC42BPA, CDC50B, CDKN2C, CEACAM21, CEBPE, CERKL, CFAP47, CGA, CGREF1, CHADL, CHRNG, CIMIP6, CLDN34, CLEC4D, CLNK, COL9A2, CREB3L3, CRYBB3, CRYGN, CTSW, CXCL5, DDX42, DERPC, DIPK1C,
DIS3, DMTN, DNAH11, DUXA, EBLN1, ELF4, ENTPD8, ERMN, ESPNL, ESR1, F7, FAM153A, FAM234B, FBXO40, FETUB, FGD2, FMR1NB, FOXA2, FOXP4, FRMD4A, FSHR, GALR1, GDF7, GGT7, GRHL1,
GRIA2, GSC, GSTM4, HBZ, HCRT, HDAC1, HES7, HIGD2B, HMX3, HOATZ, HPR, HPSE2, IBA57, IBSP, IFNK, IL37, IL6, IRF5, KCNA5, KLF1, KLHL7, KNG1, KRTAP5-7, LARP6, LGALS2,
LILRA6, LIN54, LOXL4, LRMDA, LRRC24, LY86, MAJIN, MAL2, MAP3K21, MAZ, MEIKIN, MEOX1, MISP, MSI2, MTNR1B, MYF6, MYH13, MYH7B, MYOM3, MYPN, NCKAP1L, NDST4, NFKBIE, NPC1L1, NPIPA3,
NPIPB8, OR11G2, OR11H4, OR4D9, OR56A4, OR56B4, OR8D4, OTOL1, P2RX1, PAX3, PBX4, PDCD1LG2, PGBDF, PHIP, PHLDB2, PLA2G4D, PLEKHG3, PLEKHS1, PLIN1, PLPP4, PPBP, PPY, PRICKLE4, PRM1, PRND,
PTCHD3, PTGS2, PTPN22, PTPRH, QRFP, RASAL3, RDH13, REELD1, REN, RHOXF2, RIIAD1, RIN2, RIPPLY2, RNF222, RP1, S100A2, SERINC4, SH3TC1, SHANK1, SHOX2, SIDT1, SLC22A7, SLC39A12, SLC46A3, SMLR1,
SOAT2, SPINK14, SPINT4, TAF5L, TARM1, TAS1R3, TAS2R60, TAS2R9, TBC1D16, TBP, TCEAL1, TEX12, TGFBR2, THRSP, TIGD3, TM4SF1, TMEM176B, TMEM39B, TMEM70, TMPRSS13, TMPRSS6, TNFRSF13B, TSPO2, UBE2U, UHRF2,
VTCN1, WDR11, WDR41, WNT11, XCL1, ZC2HC1A, ZC3H11A, ZFYVE9, ZIM2, ZMAT3, ZNF689

Silenced gene: LRP8
